Gene list: DLX3
Species: Homo sapiens
Database: Harmonizome dataset CM4AI KOLF21J CRISPRi Gene Perturbation Atlas
Description: distal-less homeobox 3. Many vertebrate homeo box-containing genes have been identified on the basis of their sequence similarity with Drosophila developmental genes. Members of the Dlx gene family contain a homeobox that is related to that of Distal-less (Dll), a gene expressed in the head and limbs of the developing fruit fly. The Distal-less (Dlx) family of genes comprises at least 6 different members, DLX1-DLX6. Trichodentoosseous syndrome (TDO), an autosomal dominant condition, has been correlated with DLX3 gene mutation. This gene is located in a tail-to-tail configuration with another member of the gene family on the long arm of chromosome 17. Mutations in this gene have been associated with the autosomal dominant conditions trichodentoosseous syndrome and amelogenesis imperfecta with taurodontism. [provided by RefSeq, Jul 2008] (NCBI Entrez Gene Database, 1747)
Set type: gene perturbation
Association: gene-gene perturbation associations by differential expression of gene A following perturbation of gene B
Measurement: gene expression by RNA-seq

Increased expression (238):
HLF, BHLHE22, PDZD9, LMO1, CORT, DSG3, GDNF, XCL1, TAS2R1, TNFSF13, SHCBP1L, SLC35G5, FOXA2, FGF21, PARP3, ASB15, MS4A4E, SERPINA10, BSND, CYP2A13, SLC16A11, CYP2E1, CELA3B, SLC23A3, CA6,
SLC9C2, F2, OC90, MISP, IL2RA, ATOH7, BMP3, BMP5, LGALS2, ETV7, CHRNB2, TMEM217, TNFSF15, SPRR1B, FAM221B, CYP4F12, SFTPB, BAAT, NOTUM, GUCY2F, B3GALT2, C1orf146, TDRD6, HIC1, XPNPEP2,
LOC124901449, AVPR1B, SCEL, ADGRG3, ZNF229, DNAAF1, KRT86, MUSTN1, ACSL5, MAGIX, F5, MCHR2, OR10H1, CIROZ, ADAMTSL4-AS2, C1orf232, SRARP, CCDC190, CIROP, SELE, PTH1R, GBP6, GBP3, CCDC42, CNTN6,
LTB, TMEM235, MEOX1, GOLGA6L2, TUBA3D, ARL5C, PCDHA2, SLC35D3, IZUMO1, HHEX, ERAS, SCRT1, NHLRC1, LRRC72, TARM1, BARX2, CCR7, PRR4, OR2L2, SLC45A2, TPTE, AWAT1, NHLRC4, NTRK2, STEAP4,
ABCA13, BTNL2, SCML4, FAM163A, HPD, HKDC1, CD244, IL36R, POU2AF1, CGB7, TTC9B, ZNF703, CSF3R, MAPK11, SPRN, CIDEA, APOD, PCDHGB5, A3GALT2, IGFBP7, RNF112, PCDHGA2, CCL18, SELL, OR13G1,
REG1A, FKBP1C, C1orf185, NPY2R, ZNF831, BTG4, GOLGA8R, GCNT7, MYH7B, LHX9, HLA-DQA1, ITGB7, SCNN1B, FCRLB, VAV1, MOBP, NR5A1, NT5C1B, SLC38A8, ITGAM, NKPD1, FUT3, CHRM4, ABRA, C16orf54,
CLCA1, CD80, NRGN, NAT16, CYP2W1, GALNT15, GPD1, PTCRA, MMP10, ALLC, ICAM2, TAS2R46, CD3E, ANXA8, PLGLB2, PLGLB1, SCIN, SLCO1C1, PSORS1C1, FGF10, AMER2, MAGOH, BID, AQP5, C3orf52,
SCN5A, MAP3K11, SPMIP2, LMO2, DUSP26, EIF4EBP1, ID3, COCH, GTF2H2, ST3GAL1, RPUSD2, DYNC1LI1, AGBL3, SRGAP2C, MRPL48, MYO16, IZUMO4, GBA3, UCP3, TXNDC17, PALM2AKAP2, SLC30A5, ZFR2, OSTC, MSI1,
FANCL, ATRAID, ABHD14B, RPS27L, TAC1, C7orf25, HSBP1L1, ITGAV, TLDC2, CFAP52, LSG1, ZNF454, APOBEC3C, CDH11, ZNF611, CTCFL, PDIA3, ZSCAN30, NEXMIF, SIRAL2, UBQLN2, ZNF22, TSACC, TBC1D8, CYB5D2,
YBX2, NDUFS5, COMTD1, ACTN4, KNOP1, CYP2F1, ERP44, PIK3R5, TTC8, SETBP1, TRNAU1AP, DUSP11, EPHA7

Decreased expression (124):
- GPAT3 (glycerol-3-phosphate acyltransferase 3)
- NPIPA7 (nuclear pore complex interacting protein family member A7)
- RAB3IP (RAB3A interacting protein)
- PTK6 (protein tyrosine kinase 6)
- DIO1 (iodothyronine deiodinase 1)
- TMC3 (transmembrane channel like 3)
- OVCH2 (ovochymase 2)
- SPON2 (spondin 2)
- VENTX (VENT homeobox)
- GPR179 (G protein-coupled receptor 179)
- RP1 (RP1 axonemal microtubule associated)
- PAX5 (paired box 5)
- ADRA1A (adrenoceptor alpha 1A)
- POTEJ (POTE ankyrin domain family member J)
- NUTM2G (NUT family member 2G)
- SUN2 (Sad1 and UNC84 domain containing 2)
- CA7 (carbonic anhydrase 7)
- VSTM2A (V-set and transmembrane domain containing 2A)
- TRIM17 (tripartite motif containing 17)
- SQOR (sulfide quinone oxidoreductase)
- MCHR1 (melanin concentrating hormone receptor 1)
- TSPAN8 (tetraspanin 8)
- CMKLR1 (chemerin chemokine-like receptor 1)
- ARMCX5-GPRASP2 (ARMCX5-GPRASP2 readthrough)
- GPR87 (G protein-coupled receptor 87)
- SAMD11 (sterile alpha motif domain containing 11)
- PIWIL1 (piwi like RNA-mediated gene silencing 1)
- ACOT1 (acyl-CoA thioesterase 1)
- DRC5 (dynein regulatory complex subunit 5)
- DPF3 (double PHD fingers 3)
- SLC5A4 (solute carrier family 5 member 4)
- ADAMTS9 (ADAM metallopeptidase with thrombospondin type 1 motif 9)
- CHRNG (cholinergic receptor nicotinic gamma subunit)
- IGFL4 (IGF like family member 4)
- PRSS51 (serine protease 51)
- GRK7 (G protein-coupled receptor kinase 7)
- AOC2 (amine oxidase copper containing 2)
- GP1BA (glycoprotein Ib platelet subunit alpha)
- EVI2A (ecotropic viral integration site 2A)
- FAM209A (family with sequence similarity 209 member A)
- LAIR1 (leukocyte associated immunoglobulin like receptor 1)
- PCDH17 (protocadherin 17)
- LOXHD1 (lipoxygenase homology PLAT domains 1)
- CHRNA9 (cholinergic receptor nicotinic alpha 9 subunit)
- CHST1 (carbohydrate sulfotransferase 1)
- CPO (carboxypeptidase O)
- PCDH12 (protocadherin 12)
- LMOD3 (leiomodin 3)
- VPS13D (vacuolar protein sorting 13 homolog D)
- TNFAIP2 (TNF alpha induced protein 2)
- USP2 (ubiquitin specific peptidase 2)
- FAM76B (family with sequence similarity 76 member B)
- TCEAL1 (transcription elongation factor A like 1)
- TRIM44 (TRIM family member 44)
- CDK14 (cyclin dependent kinase 14)
- PAPLN (papilin, proteoglycan like sulfated glycoprotein)
- UBL4A (ubiquitin like 4A)
- TIMM17A (translocase of inner mitochondrial membrane 17A)
- EIF3H (eukaryotic translation initiation factor 3 subunit H)
- STOML1 (stomatin like 1)
- C19orf84 (chromosome 19 open reading frame 84)
- GPD1L (glycerol-3-phosphate dehydrogenase 1 like)
- EME2 (essential meiotic structure-specific endonuclease subunit 2)
- ZC3HAV1 (zinc finger CCCH-type containing, antiviral 1)
- KPNA2 (karyopherin subunit alpha 2)
- ZNF761 (zinc finger protein 761)
- RIT1 (Ras like without CAAX 1)
- NIF3L1 (NGG1 interacting factor 3 like 1)
- RNF14 (ring finger protein 14)
- TBC1D31 (TBC1 domain family member 31)
- COL18A1 (collagen type XVIII alpha 1 chain)
- HLA-E (major histocompatibility complex, class I, E)
- TINF2 (TERF1 interacting nuclear factor 2)
- ERMAP (erythroblast membrane associated protein (Scianna blood group))
- AUNIP (aurora kinase A and ninein interacting protein)
- MPP1 (MAGUK p55 scaffold protein 1)
- ASTN2 (astrotactin 2)
- DUSP18 (dual specificity phosphatase 18)
- RASD1 (ras related dexamethasone induced 1)
- SETMAR (SET and mariner transposase domain methyltransferase)
- CBFA2T3 (CBFA2/RUNX1 partner transcriptional co-repressor 3)
- CYP3A7 (cytochrome P450 family 3 subfamily A member 7)
- PHYHIPL (phytanoyl-CoA 2-hydroxylase interacting protein like)
- TLCD3B (TLC domain containing 3B)
- AGFG1 (ArfGAP with FG repeats 1)
- ZNF134 (zinc finger protein 134)
- RAB6B (RAB6B, member RAS oncogene family)
- IGFBP5 (insulin like growth factor binding protein 5)
- WDR31 (WD repeat domain 31)
- VSTM2L (V-set and transmembrane domain containing 2 like)
- TNS2 (tensin 2)
- VPS16 (VPS16 core subunit of CORVET and HOPS complexes)
- SAR1B (secretion associated Ras related GTPase 1B)
- WNT5A (Wnt family member 5A)
- EVI2B (ecotropic viral integration site 2B)
- MYH2 (myosin heavy chain 2)
- TCIRG1 (T cell immune regulator 1, ATPase H+ transporting V0 subunit a3)
- BRINP2 (BMP/retinoic acid inducible neural specific 2)
- TSR1 (TSR1 ribosome maturation factor)
- NUFIP2 (nuclear FMR1 interacting protein 2)
- XK (X-linked Kx blood group antigen, Kell and VPS13A binding protein)
- RNF212B (ring finger protein 212B)
- YIF1B (Yip1 interacting factor homolog B, membrane trafficking protein)
- CCND2 (cyclin D2)
- PTPRA (protein tyrosine phosphatase receptor type A)
- FGGY (FGGY carbohydrate kinase domain containing)
- ZNF749 (zinc finger protein 749)
- GPBP1L1 (GC-rich promoter binding protein 1 like 1)
- FNTA (farnesyltransferase, CAAX box, subunit alpha)
- RHOH (ras homolog family member H)
- TMEM184C (transmembrane protein 184C)
- KIAA0232 (KIAA0232)
- PDCD7 (programmed cell death 7)
- LRRC51 (leucine rich repeat containing 51)
- TTYH2 (tweety family member 2)
- HECW2 (HECT, C2 and WW domain containing E3 ubiquitin protein ligase 2)
- FANK1 (fibronectin type III and ankyrin repeat domains 1)
- CAMK2G (calcium/calmodulin dependent protein kinase II gamma)
- PPP6C (protein phosphatase 6 catalytic subunit)
- UAP1L1 (UDP-N-acetylglucosamine pyrophosphorylase 1 like 1)
- C11orf52 (chromosome 11 open reading frame 52)
- BGLAP (bone gamma-carboxyglutamate protein)
- MAP3K12 (mitogen-activated protein kinase kinase kinase 12)
- MCM7 (minichromosome maintenance complex component 7)
